# CPC006 A549 24H-dorsomorphin dihydrochloride-10.0

Organism: Homo sapiens
Source: Enrichr library LINCS L1000 Chem Pert
Set type: genes differentially expressed after treatment with a drug or compound
Resource: https://clue.io/

Up-regulated or higher (84):
A4GALT ABL1 ANKRA2 APOE ARHGAP28 ARHGEF3 ARSD ASB4 BFSP2 BSPRY CA12 CA4 CASP1 CBFA2T2 CBX3 CCHCR1 CCND3 CDC40 CDH3 CFAP45 COL6A3 CPOX CYP4A11 DLGAP4 DSG2
EI24 ERAP1 FBLN2 FBXO24 FNBP1 FOXC2 FRZB FSCN1 GAPDH GTSE1 HDAC6 HLF HLTF HUNK HUS1 IFT122 IGHM ITGB6 KBTBD2 KLF3-AS1 LOXL1 NAXD NPAS2 NPRL3 ODR4
P4HA2 PGRMC1 PHGDH PNP POLE2 POLR1HASP PPP1CC PRAF2 PTK2B PTN RAC2 RAD50 RHOV SKIC2 STK38 TATDN2 TG TRIM13 UBQLN2 ZKSCAN5 ZNF821 ZNF83 ZNF839 ZNF84 ZNF93
ZNHIT1 ZNRF4 ZP2 ZPBP ZRSR2 ZSCAN12 ZSCAN16 ZYX ZZEF1

Down-regulated or lower (63):
HAO1, CD86, FMO2, ATP6V1D, PRB1, HS2ST1, EFCAB11, ZSCAN18, C2CD2, DEGS1, EIF1AX, ST6GALNAC2, INSIG1, CALU, CENPS, CYP2D6, GNG11, BLOC1S1, ERG, ZSCAN2, BLNK, AFF1, RRN3, ASPHD1, FERMT2,
CETN3, GPRASP3, ARF1, TOR1A, CACNB1, GLRX, TIMM17B, LOC644450, ZSCAN5A, GABBR1, GRB14, IGFALS, APOOL, BCLAF1, PTPRF, CIB2, CACNA1I, CALM3, CD55, CD53, ADGRG1, ATXN7L1, APOA1, ATF4, GFI1B,
EPAS1, BMAL1, ABHD2, TFDP1, DUSP3, FOXJ1, ZDHHC6, ADAMTS7, FPR1, PCK2, CALCRL, HESX1, ARTN
